Organism: Homo sapiens
Source: Enrichr library LINCS L1000 Chem Pert
Set type: genes differentially expressed after treatment with a drug or compound
Resource: https://clue.io/

Up-regulated or higher (33):
BMP10, C1orf35, PSORS1C2, ARIH1, CYP51A1, ADRB3, TMEM106C, GP9, ERG, YRDC, EHBP1, TIMM9, APOOL, ZXDC, NPAS1, ZNF451, EPHX2, ITCH, FAM234B, DLGAP4, DRD1, FSD1, CLDN15, NRTN, NPR2,
OGT, LOX, LSM14A, SRC, MARS1, KCND3, ACTL6B, CDKN1A

Down-regulated or lower (35):
- ANKRA2 (ankyrin repeat family A member 2)
- APOF (apolipoprotein F)
- AQP1 (aquaporin 1 (Colton blood group))
- ARHGEF6 (Rac/Cdc42 guanine nucleotide exchange factor 6)
- ATN1 (atrophin 1)
- ATP6V1G1 (ATPase H+ transporting V1 subunit G1)
- BMP15 (bone morphogenetic protein 15)
- C3orf36 (chromosome 3 putative open reading frame 36)
- CALD1 (caldesmon 1)
- CASKIN2 (CASK interacting protein 2)
- CEP164 (centrosomal protein 164)
- CEP97 (centrosomal protein 97)
- CPNE6 (copine 6)
- CRTC1 (CREB regulated transcription coactivator 1)
- DDX4 (DEAD-box helicase 4)
- DLD (dihydrolipoamide dehydrogenase)
- DNAJB12 (DnaJ heat shock protein family (Hsp40) member B12)
- EDA (ectodysplasin A)
- EDDM3A (epididymal protein 3A)
- EDNRB (endothelin receptor type B)
- FANCL (FA complementation group L)
- FBXO5 (F-box protein 5)
- GADD45A (growth arrest and DNA damage inducible alpha)
- GAL (galanin and GMAP prepropeptide)
- HCK (HCK proto-oncogene, Src family tyrosine kinase)
- KCND2 (potassium voltage-gated channel subfamily D member 2)
- NOS3 (nitric oxide synthase 3)
- PEBP1 (phosphatidylethanolamine binding protein 1)
- PIN1 (peptidylprolyl cis/trans isomerase, NIMA-interacting 1)
- PPP1R17 (protein phosphatase 1 regulatory subunit 17)
- QTMAN (queuosine-tRNA mannosyltransferase)
- RFC2 (replication factor C subunit 2)
- TLCD3A (TLC domain containing 3A)
- YWHAQ (tyrosine 3-monooxygenase/tryptophan 5-monooxygenase activation protein theta)
- ZC3H7B (zinc finger CCCH-type containing 7B)

Gene list: CPC014 A375 6H-BRD-A80960055-10.0
